Organism: Homo sapiens
Source: Harmonizome dataset PerturbAtlas Signatures of Differentially Expressed Genes for Gene Perturbations
Set type: gene perturbation
Association: gene-gene perturbation associations by differential expression of gene A following perturbation of gene B
Measurement: gene expression by RNA-seq

Increased expression (1):
- QRICH2 (glutamine rich 2)

Decreased expression (13):
KANK1, APAF1, TRHDE, ARL4C, KCNJ2, GARIN6, PLS3, MED12L, WNT16, NALF1, ETV5, ATP2B2, MTCL1

Gene set: Perturb_1247_KD_PBX1_ERP116472
KD perturbation targeting PBX1 in B-lymphoblastic leukemia 697 cell line (Study accession: ERP116472) (PerturbAtlas)
